Organism: Homo sapiens
Source: Enrichr library Sciplex Drug Perturbation Signatures 2025
Set type: genes differentially expressed after treatment with a drug or compound
Resource: https://jaspar.elixir.no/

Up-regulated or higher (500):
AATF, ABCC4, ABL2, ACO2, ACTR2, ACTR3C, ADARB1, ADD2, ADGRB3, AFF1, AFF4, AFG1L, AFG2A, AGAP3, AGO3, AIG1, AK1, AK4, ANK3, ANKIB1, ANKRD11, ANKRD36C, ANO10, ANO6, APBA2,
APLP2, APOE, ARF1, ARHGAP24, ARHGAP5, ARID1A, ARID3A, ARID3B, ARID4B, ASXL1, ATAD2, ATF6, ATG7, ATM, ATP11A, ATP5F1B, ATP6V0A1, ATP9B, BDP1, BICD1, BLVRB, BNIP3L, BPTF, BRCA1, BRD4,
BSG, C2CD5, CA5B, CALR, CAPN2, CARHSP1, CAVIN1, CBFA2T2, CCDC124, CCDC138, CCDC57, CCDC88A, CCNA2, CCNY, CCSER2, CD46, CD81, CDK6, CDKAL1, CELF1, CENPE, CENPF, CEP85L, CFH, CHCHD2,
CHD1, CHD4, CIZ1, CLCN3, CLIC4, CLSPN, CLTC, CMBL, CMC4, CMIP, CNKSR3, COA1, COMMD1, COPB2, COX6A1, COX8A, CPEB1, CPEB3, CPED1, CPPED1, CPQ, CREB1, CSNK1G3, CST3, CTDSPL2,
CUX1, CYP20A1, DAG1, DAPK1, DCP2, DCTN4, DCTN5, DENND1A, DENND4A, DHCR7, DHX15, DHX33, DIDO1, DMD, DMWD, DOCK8, DPY19L4, DRC8, DTD1, DYM, DYNC2I1, EIF2A, EIF2AK3, EIF4G1, EIF4G3,
ELAVL1, ELF2, EMSY, EP400, EPB41, EPC1, EPC2, ESRRB, ESYT2, EXOC6, EZR, F8, FAM117A, FAM13A, FARS2, FASTKD4, FBXO28, FGFR1OP2, FGGY, FHIT, FN1, FTH1, GAB2, GABRG3, GALNT12,
GAPDH, GDNF, GNAS, GOLM2, GOPC, GPAT3, GPCPD1, GPR107, GSE1, GTF2I, GTSF1, H1-10, H2BC11, H3-3B, H4C8, HEATR3, HERC1, HERC3, HLCS, HNRNPUL1, HOMER2, HOOK3, HPS5, HS2ST1, HSP90B1,
HSPA4, HSPA5, HSPA9, HUWE1, HYCC1, HYOU1, IDE, IFNAR1, IL6ST, INTS1, IP6K1, IQGAP1, IQGAP2, ITGA5, JARID2, JUN, JUP, KANSL2, KAT2B, KAT6A, KDM3A, KDM4C, KDM6A, KEL, KIF2A,
KIF2C, LAMP1, LARS2, LDHA, LEPROT, LGALS1, LIN9, LMNA, LNPEP, LOC112694756, LRCH1, LRPPRC, MACF1, MACO1, MAFG, MAN1A1, MAP1B, MAP3K2, MAP4K3, MAPK6, MAPRE2, MAPRE3, MARCHF3, MARCHF5, MAU2,
MBD5, MBNL1, MBOAT1, MBOAT2, MCMBP, MCTS1, MEF2A, METAP2, METTL15, METTL23, MFGE8, MGAT5, MICU1, MIDN, MIGA1, MLEC, MON2, MORC3, MPC2, MRPL1, MSH2, MYCBP2, MYO18A, NBAS, NCAPD3,
NCOA4, NDC80, NDUFV3, NEBL, NF1, NFATC2IP, NIBAN1, NIPBL, NOC3L, NPC1, NPM1, NR2F2, NR3C1, NRIP1, NSUN2, NSUN6, NT5DC3, NUCB1, NUCB2, NUCKS1, NUDCD3, NUDT19, NUDT3, NUDT4, NUP153,
NUP35, OGA, OLA1, OSBPL9, P2RX1, P4HA1, PAN3, PARG, PARP12, PBRM1, PCMT1, PCNT, PCSK6, PDCD11, PHACTR2, PHC2, PHF14, PHF20, PHF21A, PHGDH, PIAS1, PKN2, PKP4, PLAGL1, PLD3,
PLEKHA2, PLEKHA5, POM121, POU6F2, PPARA, PPIB, PPIL4, PPP1R12A, PPP3CB, PPP4R3B, PRDM2, PRICKLE3, PRKCA, PROC, PRP4K, PRR11, PRRC2C, PSMB3, PSMD2, PSMD5, PTER, PTH2R, PTPN11, PTPRA, PUM1,
QPRT, QTMAN, RAB11FIP1, RAB6A, RAB8B, RABGGTB, RACK1, RBBP6, RBM26, RBM28, RBM6, RCOR1, RCSD1, RHBDD2, RHCE, RHD, RINT1, RNF213, RNF214, RNGTT, RPL15, RPL18, RPL22, RPL23, RPL28,
RPL30, RPL35A, RPS16, RPS2, RPS23, RRP1B, RSRP1, RUNX1, RYBP, SACK1A, SBNO1, SCAMP2, SCD, SEM1, SEPTIN9, SERINC5, SERPINB9, SESN3, SETD5, SFTPA2, SHQ1, SLC19A1, SLC22A23, SLC25A13, SLC25A25,
SLC25A37, SLC2A13, SLC2A3, SLC30A9, SLC35D1, SLC38A2, SLC44A4, SLC5A3, SLC6A8, SLC9A8, SMC3, SMG1, SNAP29, SNRNP200, SNTB2, SNX29, SORBS1, SOS1, SOX5, SPOP, SPRED1, SRP72, SRRM1, SRRM2, SSB,
ST8SIA6, STK24, STMN1, STON2, STRN3, STXBP5, SUGP2, SUN1, SYPL1, TAC4, TASOR2, TCF12, TENT4A, TEX15, TFB2M, TFR2, TGFB1, TGFBR3, THADA, THOC1, THRB, TIMP1, TIPE1, TLK1, TLK2,
TLN1, TMBIM6, TMCO1, TMEM108, TMEM164, TMEM245, TMEM248, TMEM87A, TNRC6C, TOP2A, TPM3, TPX2, TRA2A, TRAPPC11, TRAPPC9, TRRAP, TSC2, TSC22D4, TXNDC12, UBA2, UBAC1, UBE2D2, UBE2I, UFD1, UNC13D,
UNK, UPF2, UQCRC1, UQCRC2, URB1, URGCP, USO1, USP34, UTP20, VEZT, VIM, VKORC1L1, VPS13D, VPS53, VPS72, VTI1A, WASF2, WDFY1, WDR43, XPO5, YBX3, YIF1B, YIPF5, YWHAB, YWHAE,
YWHAG, YWHAZ, ZBTB38, ZC3H18, ZC3H3, ZC3H4, ZEB2, ZFAND6, ZHX1, ZKSCAN1, ZMYM4, ZNF207, ZNF251, ZNF280D, ZNF407, ZNF429, ZNF440, ZNF500, ZNF518A, ZNF592, ZNF609, ZNF611, ZNF627, ZNF638, ZNF721

Down-regulated or lower (497):
ABL1, ABO, ACACA, ACSL3, ACSL4, ACSM3, ACSS2, ADD3, ADGRE2, ADGRE5, ADGRV1, AGFG1, AGPAT4, AMBRA1, ANK1, ANKRD17, ANKRD28, AP3B1, ARHGAP11B, ARHGAP6, ARID2, ARL15, ARL6IP6, ASAP1, ATAD2B,
ATAD5, ATF7IP2, ATG5, ATRN, ATXN10, ATXN7L1, BAZ1A, BCAS3, BCR, BIRC6, BLTP2, BMPR1A, BOD1L1, BRIP1, BRIX1, CALN1, CALU, CAP1, CAPZB, CBFA2T3, CCAR1, CCDC12, CCDC66, CCND3, CCS,
CCT2, CCT3, CD44, CDC14A, CDC42BPB, CDC73, CDCP1, CDH12, CDK17, CDR2, CEP128, CEP170, CEP295, CEP85, CEPT1, CHCHD3, CHD9, CHORDC1, CHST11, CLASP1, CLASP2, CLINT1, CLIP1, CMTM4, CNOT1,
CNOT10, COA7, COASY, COG5, COP1, COPS3, COX5B, CREB3L2, CREB5, CREBBP, CS, CTBP2, CTCF, CTPS1, CWC27, DARS1, DCAF10, DCHS2, DDX17, DDX56, DEAF1, DENND5B, DIAPH1, DIP2B, DLG1,
DNA2, DNAJA3, DNAJB6, DNM2, DNMT1, DPY19L3, E2F3, EDARADD, EEF1D, EHBP1, EHMT1, EIF1, EIF2B3, EIF2S1, EIF2S3, ELOF1, ELOVL6, EMP3, ENO1, ENOSF1, EPRS1, ERICH1, ESRRA, ETFA, ETV1,
EXOSC10, FAF1, FAM135A, FANCD2, FBL, FBXL20, FBXW7, FCHO2, FGF13, FKBP5, FLNA, FNDC3B, FOXK2, FOXN2, FYRD1, GALNT1, GAN, GARRE1, GART, GATAD1, GCC2, GCLM, GFPT1, GIT2, GK5,
GNAQ, GOLGA4, GOLPH3, GOLT1A, GORASP2, GPATCH8, GPC5, GPSM2, GRAMD1A, GSPT1, GTF2F2, HBA1, HBG2, HECTD1, HIF1A, HIPK2, HIVEP1, HNRNPC, HP1BP3, HSPD1, HSPG2, IARS1, IFT25, IGBP1, IGF2BP2,
IPO5, IPO7, IPO9, IQSEC1, ITCH, JAK1, JMJD1C, JUND, KANSL1, KATNIP, KCNQ5, KDM1A, KDM3B, KDM5A, KDM5B, KIF11, KIF15, KIF18B, KIF4A, KIZ, KMT2C, KNL1, KNTC1, KPNB1, KRT8,
LARP1, LCOR, LCORL, LDLR, LIN54, LMAN2, LMBR1, LRIF1, LRP12, LUC7L3, LYRM4, MACC1, MAML2, MAP4K4, MAPK1, MAPK8IP3, MAST2, MAST4, MBNL2, MCAM, MCM9, MCPH1, MDM2, MED12, MED15,
MED27, MEF2C, MEF2D, METTL2B, METTL8, MFSD11, MGA, MIB1, MLLT10, MORF4L2, MPHOSPH9, MRPS18B, MRPS27, MSI2, MTDH, MTF2, MTOR, MVD, MYB, MYO19, MYO1D, MYO3B, MYO9B, N4BP2L2, NACC1,
NAP1L1, NAV1, NBEAL1, NCALD, NCAPD2, NCOR1, NDUFAF2, NDUFS5, NEDD4, NEMF, NETO2, NFATC3, NIPSNAP2, NLK, NLN, NLRP1, NOL4L, NPAT, NPR2, NR2C1, NR6A1, NSD1, NSD2, NUP107, NUP210,
NUP98, OPA3, OSBPL3, PALB2, PANK3, PARK7, PCBP2, PCSK7, PDCD6IP, PDE4A, PDE8A, PDLIM5, PDXDC1, PDXK, PDZD8, PEX14, PFN1, PHF19, PHKB, PHTF2, PI4KA, PIK3CB, PITPNA, PKIB, PLCL1,
PLEKHM2, PLOD3, PNISR, PNPT1, POGZ, PPARGC1B, PPIP5K2, PPM1G, PPP1R2, PPP4R1, PPP6R2, PRC1, PRKAR2A, PRKCB, PRKD3, PRMT3, PSMA1, PSMD12, PSME4, PTGES2, PTPN12, PTPN7, PTPRB, PTTG1IP, PUM3,
QSER1, QSOX1, RAB11FIP3, RAB5A, RAB7A, RAD51B, RANBP2, RANBP9, RAP1B, RAPGEF2, RASSF3, RBBP7, RBM3, RBM39, RC3H1, RCC2, RERE, REV3L, RFWD3, RHOBTB3, RHOH, RICTOR, RIOK3, RMND1, ROCK1,
RPAP3, RPL31, RPL8, RPLP0, RPRD2, RPS18, RPS20, RPS5, RPS7, RREB1, RSRC1, RTN3, RUFY2, SATB2, SBF2, SCAF8, SCAI, SCAND3, SCAP, SCFD2, SCLT1, SCMH1, SDC3, SDHB, SEC31A,
SEH1L, SEL1L3, SELENOF, SENP5, SENP6, SERGEF, SETD2, SGMS1, SH2B3, SIMC1, SIPA1L1, SIPA1L3, SLC10A7, SLC17A5, SLC20A2, SLC22A4, SLC25A42, SLC27A5, SLC2A1, SLC35D4, SLC38A1, SLC39A11, SLC7A11, SMARCC1, SMURF1,
SMYD3, SNRNP70, SNRPB, SNX14, SNX24, SNX9, SON, SOX6, SPAG9, SPAST, SPC24, SPRED2, SQLE, SRPK2, STAU1, STRBP, SULF2, SUPT3H, SUPT6H, SUSD1, SUZ12, SYAP1, SYNJ2, TAF2, TAF3,
TAOK3, TASP1, TBC1D14, TBC1D4, TBC1D5, TBL1X, TBL1XR1, TFPI, TIMM17A, TIMM44, TJP1, TM9SF4, TMC6, TMEM135, TMEM209, TMEM50B, TMX2, TNKS2, TNPO2, TNRC6B, TOP1, TP53BP2, TPR, TPST2, TRAPPC10,
TRIM24, TRIM56, TRMU, TTBK2, TTC27, TTC28, TTC3, TTC7B, UBA1, UBE2G1, UBE2R2, UBE3C, UBR1, UBR4, UBR5, UBXN4, USP24, USP3, USP32, USP48, USP54, USP6NL, VMP1, VPS13C, WDFY2,
WDFY3, WDR26, WRN, WWOX, XKR3, XPR1, XRCC4, XRCC5, XRRA1, XXYLT1, YES1, YIPF4, YIPF6, YLPM1, ZBTB35, ZDHHC14, ZFAND3, ZFPM2, ZNF3, ZNF367, ZNF496, ZZZ3

Set: K562 ENTACAPONE 100NM 24H
